CRCGN015_MCF10A.TP53.M_24H:B04
Homo sapiens, Harmonizome dataset Carcinogenome Chemical Perturbation Carcinogenicity Signatures

DMSO perturbation at 24 h in MCF10A.TP53.M (Carcinogenome)

Set type: small molecule perturbation
Association: gene-small molecule perturbation associations by differential expression of gene following small molecule perturbation
Measurement: gene expression by L1000 assay

Increased expression (27):
COMP, MAMLD1, GPATCH8, HBA1, RRS1, FGFR4, GARRE1, GSTZ1, EAPP, ATP13A1, GNA15, TBC1D8, ACAA1, PPARG, P3H1, ZMIZ1, LAMB1, WDR46, IFT20, BIN3, DHX8, RAB11FIP2, INTS9, POLE2, DENND2D,
SQOR, EGFL8

Decreased expression (27):
HACD3, HSPD1, KRT14, AKR7A2, CD81, MSMO1, RBM34, AKR7A3, TLK2, ERO1A, TOMM20, PRCP, CDK6, SOAT2, TBCE, GNPAT, DYNLT1, VAT1, CARMIL1, CDH15, PCMT1, CABYR, IDI1, PIK3C2B, NAE1,
KPNA5, GGPS1
